CRCGN016_MCF10A.WT.HP_24H:P04
Homo sapiens, Harmonizome dataset Carcinogenome Chemical Perturbation Carcinogenicity Signatures

benz(a)anthracene 100.17 um perturbation at 24 h in MCF10A.WT.HP (Carcinogenome)

Set type: small molecule perturbation
Association: gene-small molecule perturbation associations by differential expression of gene following small molecule perturbation
Measurement: gene expression by L1000 assay

Increased expression (57):
RRS1, AMDHD2, RAB11FIP2, CNPY3, ADRB2, KIF5C, ACAA1, MSRA, TIPARP, TPD52L2, SPRED2, NVL, EMX2, KCNF1, PHF13, SSTR5, KCNQ4, APOA4, TBL3, MDM4, VRTN, MOB3B, ARMC1, APOA1, NMUR1,
ATP8B2, GAGE8, CTSA, SCT, GAGE1, MELK, CDHR2, TREH, SGF29, MARK1, TLE6, CBARP, CLEC10A, EDN1, GAMT, IL1R2, OBP2B, SMARCB1, ANK2, GUCA2B, CD2AP, COPS5, NFKBIL1, ADORA1, SLC26A1,
CDHR5, RAB32, EDN2, TUBA3E, CD19, UBIAD1, YEATS4

Decreased expression (13):
BASP1, TARBP1, BAG3, NT5DC2, HAT1, SLC7A5, REEP5, CETN3, S100A11, USP1, ZCCHC8, ABCB6, LTA4H
